K562 TRANYLCYPROMINE 1ΜM 24H
Homo sapiens, Enrichr library Sciplex Drug Perturbation Signatures 2025

Set type: genes differentially expressed after treatment with a drug or compound
Resource: https://jaspar.elixir.no/

Up-regulated or higher (500):
SETD5 NAA35 BRD9 RSF1 POTEF PCED1B RBMX MBNL1 RPL7 BRWD3 PSMD8 ORAI2 MIS18BP1 RPL37A CANX AARS1 FAM78A NUCKS1 ANO10 CCDC57 CDK5RAP1 PTPN1 LRRC8B IMMT CBFA2T2
TENM1 ZNF562 CSPP1 ZMIZ1 SQLE EPS15 ZNF445 CSNK1D EPAS1 ELF2 RPL5 BBX DAB2 KIF20B PGPEP1 ZNF398 GPBP1 VARS1 CYP20A1 TUT4 PSMD1 RCC2 COLGALT1 BMP2K HYCC2
PPP1R12B QSER1 NPLOC4 PARD3B DHCR7 FLNA DLK1 RPL29 CEP350 MYO3B KPNB1 TLN1 N4BP2L2 KLHDC3 MYDGF MIPOL1 TUBB GAPDH ACTR3 ESYT2 SIN3A LMNA ZNF800 RAB8B PNPLA8
RACK1 RAPGEF2 SMG6 LSM3 WDFY3 MARCHF3 HACE1 RRP15 STX8 TCN1 EXOC4 RBM14-RBM4 RPS12 RPL14 KIAA0232 AKR1C1 LDAH AP2M1 PAPOLA MICALL2 ENO1 SLC1A5 UQCRH RAB1A GBE1
PGK1 POC5 CTSD PFKP CDK5RAP2 RPL6 COX19 TPI1 PITPNA TP53BP1 VCP TXN2 BCOR LYN RPL13A RSBN1L ZFP91 STARD7 PHF12 ITFG1 PDLIM7 YDJC PCMT1 BST2 GNPDA1
ADNP SNW1 ATP5F1A METTL16 EMC4 HBG1 PIP4K2A NUP210 UBE2G2 METAP1 MUSK MRPL13 STK10 NPRL3 CBX5 FTL PKM RAB6A TOM1L2 CENPF NCOR1 FTO HMGA1 HSPG2 PEX26
SOD1 PTPN21 DCAF10 KIAA1958 GALK2 NUCB1 ZFR UBA52 BIRC6 SLC3A2 WDR13 ZNF77 NSUN6 EIF3I DDR2 ZFYVE9 LPIN2 LAMP2 TGFB1 CTSB HSP90AB1 UGGT1 H2AZ2 CORO1C ZNF808
CYCS RPL7L1 RPS17 MTIF2 STAT5B EPHB6 PHIP TRIM11 RPL35A N4BP2 RPS8 QPRT CLSTN1 RPL19 POLR1A MYO18A TGFBR3 SNRNP200 USP9X HUWE1 RPL32 MICAL3 RPS9 RPS27A GCDH
KMT2C PPM1H NCAPG2 PRR11 PAFAH1B2 GBA2 CD151 HSPA9 APLP2 BTBD9 MICU2 CALU PPIG MRPL37 MCM9 PUM1 XXYLT1 ATP5MC1 SNAP29 TRAM2 RBM15 APOOL COMMD3-BMI1 LMAN1 COX4I1
ZNF292 SGMS1 PIAS1 NPEPPS FUBP1 FXYD5 PIK3CB CHST11 S100PBP NCAPG CUTA MGA GLE1 MRPS21 VPS72 PARP1 FAT1 WAPL GSTCD HSP90B1 HBG2 TGOLN2 SPTBN1 FANCA KIDINS220
MAP7 MPHOSPH10 KANSL3 ARHGAP42 STRBP BICD1 EEF2 BCAS3 SDF4 NUP153 MYO16 SLC7A1 RPS3A ATP11B ZGRF1 NOL9 USP32 TM9SF3 PAN3 HDGF PPP2R5C MITF STEAP1B ST3GAL2 GRIN2D
PLEKHA2 PGAP2 CCNB1 SZRD1 LARP4 SLC2A3 RPS6KA5 SCD CDC42BPA FBH1 JPT2 KIF5B BCL2L13 RSL1D1 RPN2 NAP1L1 EIF6 ATP6V0A1 EMC3 ATP5IF1 MFHAS1 RBM20 USP1 RRAS2 RHOBTB3
COPA FNBP1 SSR4 SFTPA2 NDUFA1 GMPS PRSS21 CALR PTP4A2 STAT3 H3-3B SLA2 CRPPA TOP2A RNF24 WASL IRF2BPL MAPKAPK2 DDOST TARS1 CHCHD2 POM121C KPNA6 RSBN1 MYL12A
LMBR1 ACD THOC2 ARHGEF2 ILF3 MLXIP LEPROT ZNF440 HADHA SCAP RTN4 CD81 PRKRIP1 CCT7 LOC112694756 PDIA4 MYADM DNAJC8 NUP214 OSBP B3GAT3 PRKAR2A ACTR3B ANKRD11 BSG
PRKCB CAP1 SENP7 TNIP1 ADIPOR2 P4HA1 FRYL NAA15 RALY XPO1 POT1 SON RPL11 ACSM3 TMF1 KCNK1 FANCL TASOR TTBK2 SIPA1L1 PTBP1 PDIA3 PPP1R9B PLD3 KDELR1
PI4KA EPRS1 SF3B2 DCP2 JAK2 RPS14 ARHGAP6 TSC22D4 RPLP0 VEGFA MTDH CMC4 RGS20 ECM1 TOR1AIP2 SERBP1 VIM FAM234A MICAL2 CNOT4 PRMT1 RPS5 PHF8 ZCCHC7 SMC4
ATM TIMP1 BUD23 MRPL30 TAB3 BAZ2A EZR UBE2G1 NKIRAS2 ICE1 PPIB FARSA HECTD1 AP2S1 THRAP3 RPL31 CLIP1 TNRC18 SET TMSB10 DCAF7 PPM1F GRAMD1A SREBF2 SLC20A1
NF1 LATS1 CIRSR SSX1 RNF11 RBL1 OAZ1 KDELR2 ADAR TRNT1 KLHL22 MCM3AP FAM120B HBZ LAPTM4B RPLP1 SPC25 IGF2R IMMP1L BLTP3A TRIM56 TAFA2 PIGL TCF12 CCDC32
PCDH9 RPS2 PRKDC RAD9A P4HB TMBIM6 MFGE8 GNAQ HNRNPK SLC29A2 NR6A1 SEC61A1 FAM178B SSR2 FARSB SORT1 PRRC2C MDH2 ATP5MJ HYOU1 RRP1B GDPD1 TNFAIP8 VASP ENOSF1
COMT FTSJ3 CAVIN1 CMIP LSG1 XPC SLC31A1 AUNIP PSMA5 TIPE1 POLE PCNT CAPZA1 CLNS1A EIF4G1 SRSF4 RAB3GAP2 ZMYND8 CHAF1A COX6A1 SYAP1 ACAP2 DSG2 PSMA1 AFG3L2

Down-regulated or lower (498):
ABCC5, ABI1, ABL1, ABL2, ACBD6, ACO2, ACTN1, ACTN4, ADAMTS3, ADARB1, ADGRV1, ADSS2, AGAP1, AGO3, AHDC1, AIG1, AK1, AKAP9, AMBRA1, ANGPT1, ANK1, ANK3, ANKIB1, ANXA4, AP3B1,
ARB2A, ARGLU1, ARHGAP15, ARHGAP17, ARHGAP18, ARHGEF12, ARID1B, ARID4B, ARL13B, ARL15, ARL8B, ASCC2, ASH1L, ASXL2, ATAD2, ATG7, ATP11A, ATP1B3, ATXN2, ATXN7, ATXN7L1, BAZ1A, BCAT2, BMPR2, BRCA1,
CAPN2, CARD11, CASC3, CATSPERB, CCDC138, CCDC142, CCDC47, CCNF, CCNY, CCSER2, CCT2, CDC14A, CDC27, CDC45, CDC73, CDH12, CDK13, CDK17, CDK6, CDKAL1, CELF1, CEP192, CERS6, CFH, CHCHD3,
CHD9, CHKA, CKAP5, CLASP1, CLOCK, CNOT1, CNOT10, CNST, COA1, COMMD10, CPEB3, CPED1, CPSF6, CRADD, CREB3L2, CRKL, CRLF3, CS, CSMD1, CTBP2, CTNNA1, CTNNB1, CUL4A, CUX1, CYBRD1,
DBT, DCAF6, DCHS2, DDX17, DDX24, DENND4C, DENND5A, DFFA, DHDDS, DHX15, DHX36, DHX37, DHX9, DIAPH1, DLGAP3, DNA2, DNAJC2, DNAJC9, DOCK8, DPP8, DPP9, DST, DSTYK, DYNC1LI2, E2F3,
ECPAS, EEA1, EFCAB14, EIF2B3, EIF3H, ELOVL5, ELOVL6, EP300, ERGIC1, ERI1, EVL, EXT1, EYA3, FAF1, FAM133B, FAM13A, FAM168B, FAM222B, FANCC, FBXL13, FBXW7, FDPS, FGF13, FHIT, FKBP5,
FLVCR1, FNDC3A, FNDC3B, FOCAD, FOXK2, FUS, GAB2, GALNT2, GATAD2A, GDI2, GFPT1, GLUL, GNAS, GNB1, GOLGA3, GPC5, GPHN, GSK3B, GTF2F2, GUSB, H4C8, HBS1L, HDAC8, HDLBP, HECTD4,
HELZ, HEMGN, HERC2, HIPK2, HIPK3, HMBOX1, HMGCL, HNRNPD, HP1BP3, HPCAL1, HSP90AA1, ICA1, ICE2, IGF2BP3, INPP5B, ITCH, ITGA5, JARID2, JMJD1C, KATNA1, KAZN, KCNK5, KCTD11, KDM2A, KEL,
KHDC1, KIF14, KIF21A, KMT2E, KMT5B, KNL1, KNTC1, KRT8, KYAT1, KYAT3, LARP1, LARS2, LCLAT1, LCORL, LIN9, LNPK, LRBA, LRCH1, LRIF1, LRRFIP2, LSM14A, LTAP1, LTBP1, LUZP1, MACF1,
MAN1A1, MAN1A2, MAN2A1, MAP3K5, MAPK1, MAPK8, MAPKAP1, MAPRE2, MARCHF6, MBOAT2, MED12, MEF2C, METTL15, MIER1, MLLT10, MMAB, MNAT1, MOB3B, MPZL1, MRPL3, MRPS18B, MRTFA, MSN, MTHFR, MTMR3,
MYB, MYO19, MYO1D, MYSM1, NAV1, NBEAL1, NCAPD3, NCK1, NCKAP1, NCOA1, NCOA3, NDE1, NDFIP1, NEDD4, NEDD4L, NF2, NFAT5, NFATC3, NFIA, NME7, NMU, NPAT, NT5C3A, NUFIP2, NUP107,
NUP155, NUP205, NUP54, NUP98, OGT, ORC5, OSBPL3, PARN, PBRM1, PCDHB16, PCSK7, PDCD6, PDE8A, PDIA5, PDS5A, PDSS2, PEAK1, PHACTR4, PHF14, PIGN, PIP5K1B, PITRM1, PLCD1, PLCL1, PLEKHB2,
PLSCR1, PMEPA1, POLA1, POLR1B, PPFIA1, PPM1E, PPM1G, PPP1R12A, PPP2CB, PPP3CC, PRELID2, PRKAA1, PRKACB, PRKCA, PROS1, PRPF40A, PRR14L, PSMA3, PSMD11, PSMD14, PTCD3, PTGER3, PTGES3, PTH2R, PTK2,
PTPN12, PTPRB, PUM2, PUS7, QTMAN, RAB10, RAB11FIP1, RAB28, RAD51B, RBBP4, RBPJ, RC3H1, RCC1, RDX, RELN, RERE, REV3L, RFX3, RFX7, RHAG, RHBDD1, RHOT1, RICTOR, RINT1, RNF121,
RNF169, RNF217, RPS19, RPS6KC1, RSRC1, RSRP1, RUFY2, RUNX1, RUSC2, SAMSN1, SART3, SCAF11, SCAI, SCFD2, SCLT1, SDHB, SEC24A, SEC31A, SEH1L, SEPTIN9, SETD1B, SETX, SFMBT2, SFXN1, SIL1,
SLC20A2, SLC25A2, SLC25A21, SLC25A37, SLC25A42, SLC30A9, SLC5A3, SLCO2B1, SLTM, SMAD2, SMAP2, SMARCA4, SMC5, SMCHD1, SMIM44, SMYD3, SND1, SNX25, SORBS1, SPATS2, SPG11, SPTB, SRMS, SRPK1, SSBP2,
STAG2, STAU1, STK24, STK26, STK38, STRIP2, STRN3, STXBP5, SUB1, SUCO, SUPT3H, SUSD1, TAF15, TAF1D, TAF4B, TANC2, TAOK3, TBC1D5, TBCA, TCAIM, TENT2, TFPI, THRB, THSD4, TIAM2,
TMCO1, TMEM131L, TMEM165, TMEM181, TMEM184B, TMEM217, TMEM39B, TMEM50B, TMEM87A, TMOD3, TNPO2, TNPO3, TPR, TRA2A, TRAK1, TRAPPC8, TRAPPC9, TRIM24, TRMT2B, TSC22D2, TTC27, TUBE1, TXNDC11, UBAC2, UBE2L3,
UBE3A, UBE3C, UBE3D, UBR1, UBXN7, USO1, USP14, USP24, USP34, USP48, USP7, UTRN, VAPA, VCL, VEZT, VPS13B, VPS13D, WAC, WARS2, WASF2, WDR7, WDR70, WTAP, XBP1, XIAP,
XPO6, XRCC5, XRN1, XYLB, YEATS2, YY1AP1, ZBTB35, ZC3H4, ZC3HC1, ZCCHC10, ZDHHC14, ZEB2, ZFAND3, ZFPM2, ZFX, ZNF106, ZNF121, ZNF146, ZNF148, ZNF451, ZNF638, ZNRF3, ZYG11B
